Pitx2 (DataSet_11_103)
Mus musculus, KnockTF

Method: differential expression after knockdown or knockout of a transcription factor or cofactor; direction is not given

Most changed genes, in the source's order (500):
Usp18, Ifit3, Oasl2, Irgm2, Rtp4, Slitrk5, Klf4, Gpr17, Oas1a, Mx2, Rarres1, 9330102E08Rik, Has2, Oas1c, Oas2, Oas1f, Tmem121, Prss12, Nxnl2, Taf11, Bst2, Isg15, Tmed8, Runx1t1, Igtp,
Itm2a, Bmp2, Coxfa4l2, Msl3, Gbp3, Lhfp, Gabra5, Grb14, Acss1, Tiam2, Cyp1b1, Ifi27l2a, Gata2, 1600023N17Rik, Mospd1, Meox1, Pcdh10, Mgst2, Adamts1, Rspo3, Morc3, Ppm1e, Gosr1, Tbx15, Myh2,
Lypd3, Fbxw15, Kctd12, Ints12, Rsad2, Lrrc15, Fancf, Slc35b4, Galnt4, E130114P18Rik, Greb1l, Chst8, Eif2ak2, Adarb1, Ppl, Kank4, Trim37, Ifit1, Scd1, Nt5dc3, Neat1, Ifi204, A830082N09Rik, Tgm2, Parp12,
Vsx2, Isoc1, Popdc1, Adamts19, Depdc1a, BC031361, Zfp810, Bdnf, Nfil3, Acsl5, Ccdc77, Irgm1, Elovl2, Crot, Spryd4, Pgam2, Nckap1l, Tmem200a, Pno1, Tiprl, Fnip1, Rigi, Tmem45a, Cdh6, Fst,
Fbxl17, Siah2, Rap2a, Fam161b, Capn7, Apom, Heyl, Prr22, Ppp1r3f, Rab18, Acad8, Hs3st3a1, Parp14, Cep152, Foxd1, Fam13b, Eif2a, Lrtm2, Ifih1, Ctss, Zbtb20, Entrep2, Picalm, Cldn11, Ubxn2b,
Ptx3, Usp45, Rasa2, Dsn1, Npas4, Chmp1b, Krt20, Slc39a8, Lox, Naf1, Bmp3, Slc5a6, Vma12, Calhm2, Cep170, Iigp1c, Cd99l2, Eri1, Fkbp7, Mmrn2, Irx6, Ckap2l, Sh3tc2, Traf5, Mapk12,
Abcc8, Amph, Cpxm2, Crabp1, Tnfaip6, S100a9, Sobp, Lyzl4, Slc2a10, Pram1, Ngfr, Atxn1l, Fam3c, Rarres2, Clic6, Tril, Slain2, Dgat1, Abcc1, Pitpnb, Gadd45b, Mettl4, Trpv2, Shisa2, Slc6a13,
Adat2, Klhl14, Slc25a36, Cacybp, Cacnb1, Vstm2l, Tbk1, Gpd1, Scube2, Lgals3bp, Lypd6b, Avl9, Skap2, Tbc1d9, Fcgr1, Gata3os, Abcc9, Eml6, Crym, Lgi2, Sp5, Ms4a6d, Lamc2, Vit, Smpdl3a,
Zfp40, Stat5a, Doc2b, Zbtb34, Rdh10, Exog, Mgst1, Kifc5b, Dhrs7, Tshz3, Usp1, Arhgef9, Mlf1, Mx1, Ddit4l, Ptpro, Prdm16, Ddhd1, Pik3r5, Gfra2, Lmx1a, Six1, Gorab, Pcdh19, Tapbp,
Oasl1, Ppm1d, Fbxo2, Prdm6, Insc, Klk1b5, Idh1, Ifitm3, Eapp, Rnf2, Ifi35, Usp38, Agtr2, Raet1e, Sec23ip, Stfa1, Dnase1l2, Zbtb7c, Exoc2, Gng10, Pid1, Matn4, Rhd, Bcl2a1d, Cables1,
Mib1, Gcc2, Ucp1, Elovl7, Slc13a4, Slitrk6, Mpped2, Antxr2, Naaa, Ift81, Prkd1, Lrrcc1, Baalc, Nipa2, Apol8, Epha4, Mtap, 9130008F23Rik, Insl6, Zfpm2, Vmn1r168, Slc30a4, Parp9, Palld, Gfra3,
Gngt2, Scyl2, Spem1, Eepd1, Lypd2, 1700048O20Rik, Bend5, Dio2, Pkp1, Hps3, BC037704, S100a8, Tmtc2, Prkcb, Il17re, Mbd4, Rell1, Tbx1, Magel2, Galnt1, AW209491, Tmem26, Arpp19, Plxna3, Cd59a,
Fndc3c1, Ppp1r3g, Col24a1, Hsdl2, Mei1, Tgfbi, Steap1, Fah, P2ry6, Gas2, Slc7a6os, Hebp2, Zfp647, Ercc6, Dbndd1, Sncg, Traf1, Gstt3, Trap1, Cacna2d2, Tnfaip3, Wnt11, Stfa3, Slc1a3, Klhl7,
Crygb, 5033406O09Rik, Hfm1, Atp6v0a2, Nom1, Kcne3, Atp10b, 4933430I17Rik, Lyrm4, Sorl1, Acad11, Ndufaf3, Nat2, Myh3, Dhx58, Mtmr12, Myadm, Mthfs, P2ry2, Nsdhl, Gjb3, Ube2g1, Farp2, Sowahc, Rnf138,
Arsa, Enpp4, Fibin, Klhl30, Pbld2, Trim21, Zic2, Nrxn1, Ankrd13c, Tnfrsf25, Scarb2, Cstad, Osbpl10, Pon3, Spink2, Foxq1, Slc16a2, Brcc3dc, Gng13, Yars2, Lrrc20, Ptpn9, Arid5a, Tnik, Lrch2,
Depdc1b, Dusp2, Mblac2, Npvf, Tsr2, Ror2, Barx1, Usp39, Wwc2, Pomc, Gm5141, Wipf2, Tshz1, Ier3, Pou5f2, Slitrk1, Nmd3, Timp2, Efr3b, Ippk, D630033O11Rik, Abcg1, Trim36, Ppp4r4, Edn1,
Grem2, Tox3, Wfdc1, Gab1, Elovl4, Slc30a8, Rab44, Gm4890, Osbpl8, Traf3ip3, Foxg1, Wnt7b, Adcy8, Senp6, Mdfic, Six2, Dclre1a, Hapstr2, Il18bp, Sh3bgrl, Lig4, Zdhhc8, Cbll1, Lysmd4, Nrsn1,
Npm2, Nck1, Hsf4, Klhl10, Dnaaf19, Cpeb1, Prrx1, Rpgr, Slc39a14, Slc22a6, Pip5kl1, Snai2, Lamb3, Prmt3, Nr2f2, Gcc1, Dnajc12, Tjp1, Stk10, Cdk18, Dact1, Clmn, Fig4, Asrgl1, Fam133b,
Abcg5, Tmem54, Nexn, Ptprz1, Trim34a, Tmtc4, Gjb1, Tcp11l2, Cdh20, Egfl6, Wnt7a, Amigo3, Yrdc, Slc30a6, Ankrd44, 3300002I08Rik, Ccng1, Dll1, 1110019D14Rik, Nudt17, Ccnd2, Ccdc25, Dock8, Ifit2, Cox10,
Ano10, Alcam, P2ry1, Osbp2, Uba7, Slc25a42, Mtif3, Cap1, Emx2, Cyb561, Gzmc, Arl15, Ano9, Krtap5-4, Nfkbie, Ca15, Smc2, Itga11, Nckipsd, Scaf11, Mip, Nmi, Rom1, Akr1b10, Frem1
